Organism: Homo sapiens
Source: Enrichr library LINCS L1000 Chem Pert
Set type: genes differentially expressed after treatment with a drug or compound
Resource: https://clue.io/

Up-regulated or higher (154):
ACOX2, ACP6, AKAP13, ALDOA, APOD, ARL6IP5, ASMTL, ASPH, ATP6V1H, ATP9A, BAMBI, BTBD3, C14orf132, C4BPA, CAPN3, CD55, CDIPT, CDKN1C, CEACAM6, CEBPB, CEMIP, CEMIP2, CFI, CLCN3, CP,
CRELD2, CSRP1, CTSA, CTSL, CXCL13, CYB5R2, CYBA, CYFIP2, DAAM2, DAB2, DDR2, DECR1, DHCR24, DHRS3, DMBT1, DNAJC12, DUSP4, DUSP6, DYNLT3, EFNA1, ERBB3, ETFB, ETS2, FOXO1, FXYD3,
FZD7, GAGE3, GBP2, GCC2, GLRX, GOLGA8A, GOLGA8B, GPRC5A, GPX2, GSN, GSPT2, HLA-DMA, HNMT, HP, IFITM1, IGFBP3, ISOC1, ITM2A, ITPRID2, KCNN4, KCNS3, LGALS3BP, LIMCH1, LRIG1, LTA4H,
LXN, MAGED1, MANSC1, MARCKSL1, ME2, MET, MINDY1, MOAP1, MOCOS, MTUS1, MVP, MXI1, MYH10, MYO6, NPAS2, NQO1, NRN1, NUPR1, OAS1, OBSL1, ORAI3, OXA1L, PAM, PCOLCE, PGGHG,
PLEKHB1, PLPP3, POLD4, PPP1R3C, PRAF2, PRAME, PTK2, RBCK1, RHOBTB3, RHOV, RNASET2, RNF128, ROBO1, RSRP1, S100A4, SCCPDH, SCD, SCPEP1, SELENBP1, SELENOP, SERPINA3, SERPINB1, SH3BGRL, SLC67A1, SMARCA1,
SOX9, SP110, SREBF1, SRP14, ST3GAL5, SULT1A1, SULT1A2, SVIL, TAF10, TCN1, TENT5A, TESC, TF, TFAP2B, TIMP3, TMEM230, TNC, TPD52L1, TRIM2, TSPAN13, TUBA1A, USP22, VWA5A, WDR45, WFDC2,
WIPI1, WNT5A, XIST, ZCCHC24

Down-regulated or lower (137):
- CALB1 (calbindin 1)
- DNAJB1 (DnaJ heat shock protein family (Hsp40) member B1)
- EGFR (epidermal growth factor receptor)
- ASNS (asparagine synthetase (glutamine-hydrolyzing))
- QKI (QKI, KH domain containing RNA binding)
- YTHDF1 (YTH N6-methyladenosine RNA binding protein F1)
- TAF15 (TATA-box binding protein associated factor 15)
- COL6A2 (collagen type VI alpha 2 chain)
- CCL5 (C-C motif chemokine ligand 5)
- CDK1 (cyclin dependent kinase 1)
- EREG (epiregulin)
- DDX3Y (DEAD-box helicase 3 Y-linked)
- PIMREG (PICALM interacting mitotic regulator)
- TOP2A (DNA topoisomerase II alpha)
- PLAU (plasminogen activator, urokinase)
- KRT5 (keratin 5)
- IGKV4-1 (immunoglobulin kappa variable 4-1)
- MKI67 (marker of proliferation Ki-67)
- BPHL (biphenyl hydrolase like)
- HOXA5 (homeobox A5)
- TMEM38B (transmembrane protein 38B)
- UBE2S (ubiquitin conjugating enzyme E2 S)
- H2AZ1 (H2A.Z variant histone 1)
- EFEMP1 (EGF-like fibulin extracellular matrix protein 1)
- FOSL1 (FOS like 1, AP-1 transcription factor subunit)
- RAD23B (RAD23 nucleotide excision repair protein B)
- YKT6 (YKT6 vesicular SNARE protein)
- CENPA (centromere protein A)
- BTG3 (BTG anti-proliferation factor 3)
- DCK (deoxycytidine kinase)
- TFF3 (trefoil factor 3)
- TYMS (thymidylate synthetase)
- TMSB15A (thymosin beta 15A)
- NDC80 (NDC80 kinetochore complex component)
- STRA13
- GJA1 (gap junction protein alpha 1)
- POLE2 (DNA polymerase epsilon 2, accessory subunit)
- MELK (maternal embryonic leucine zipper kinase)
- CDC6 (cell division cycle 6)
- CEP55 (centrosomal protein 55)
- ZMYM2 (zinc finger MYM-type containing 2)
- CDC20 (cell division cycle 20)
- PEA15 (proliferation and apoptosis adaptor protein 15)
- PBK (PDZ binding kinase)
- GTSE1 (G2 and S-phase expressed 1)
- DTL (denticleless E3 ubiquitin protein ligase adapter)
- IGHM (immunoglobulin heavy constant mu)
- EPHA3 (EPH receptor A3)
- SERPINB2 (serpin family B member 2)
- ECT2 (epithelial cell transforming 2)
- TMPO (thymopoietin)
- SLIT2 (slit guidance ligand 2)
- DSE (dermatan sulfate epimerase)
- PLCL2 (phospholipase C like 2)
- TACSTD2 (tumor associated calcium signal transducer 2)
- IGLJ3 (immunoglobulin lambda joining 3)
- PRMT1 (protein arginine methyltransferase 1)
- IGFBP7 (insulin like growth factor binding protein 7)
- GATM (glycine amidinotransferase)
- C1orf115 (chromosome 1 open reading frame 115)
- YWHAE (tyrosine 3-monooxygenase/tryptophan 5-monooxygenase activation protein epsilon)
- AURKB (aurora kinase B)
- SPC25 (SPC25 component of NDC80 kinetochore complex)
- ABCB1 (ATP binding cassette subfamily B member 1)
- USP1 (ubiquitin specific peptidase 1)
- DSP (desmoplakin)
- BIRC5 (baculoviral IAP repeat containing 5)
- ODC1 (ornithine decarboxylase 1)
- PPP2CB (protein phosphatase 2 catalytic subunit beta)
- EZH2 (enhancer of zeste 2 polycomb repressive complex 2 subunit)
- APOBEC3B (apolipoprotein B mRNA editing enzyme catalytic subunit 3B)
- NEK2 (NIMA related kinase 2)
- MICB (MHC class I polypeptide-related sequence B)
- BCL2L1 (BCL2 like 1)
- PLK1 (polo like kinase 1)
- CLPTM1 (CLPTM1 regulator of GABA type A receptor forward trafficking)
- DEK (DEK proto-oncogene)
- TPX2 (TPX2 microtubule nucleation factor)
- RFC3 (replication factor C subunit 3)
- MRPS2 (mitochondrial ribosomal protein S2)
- NR1H2 (nuclear receptor subfamily 1 group H member 2)
- PEG10 (paternally expressed 10)
- UPP1 (uridine phosphorylase 1)
- PRC1 (protein regulator of cytokinesis 1)
- ZWINT (ZW10 interacting kinetochore protein)
- KIF20A (kinesin family member 20A)
- FOXM1 (forkhead box M1)
- GZMB (granzyme B)
- CLPX (caseinolytic mitochondrial matrix peptidase chaperone subunit X)
- LMO4 (LIM domain only 4)
- CCNA2 (cyclin A2)
- DLGAP5 (DLG associated protein 5)
- STMN1 (stathmin 1)
- ARL4A (ARF like GTPase 4A)
- RGS2 (regulator of G protein signaling 2)
- IGL (immunoglobulin lambda locus)
- KRAS (KRas proto-oncogene, GTPase)
- KIF11 (kinesin family member 11)
- SCGB1D2 (secretoglobin family 1D member 2)
- UBE2C (ubiquitin conjugating enzyme E2 C)
- IGKV1-5 (immunoglobulin kappa variable 1-5)
- KRT7 (keratin 7)
- CCNF (cyclin F)
- CCN1 (cellular communication network factor 1)
- GGH (gamma-glutamyl hydrolase)
- S100A2 (S100 calcium binding protein A2)
- LMNB2 (lamin B2)
- ASRGL1 (asparaginase and isoaspartyl peptidase 1)
- CDKN3 (cyclin dependent kinase inhibitor 3)
- C6orf62 (chromosome 6 open reading frame 62)
- PCK1 (phosphoenolpyruvate carboxykinase 1)
- IGKC (immunoglobulin kappa constant)
- KPNA2 (karyopherin subunit alpha 2)
- TUBB2A (tubulin beta 2A class IIa)
- SLC2A4RG (SLC2A4 regulator)
- KIF18B (kinesin family member 18B)
- EIF1AY (eukaryotic translation initiation factor 1A Y-linked)
- TRIP13 (thyroid hormone receptor interactor 13)
- PCP4 (Purkinje cell protein 4)
- COL6A1 (collagen type VI alpha 1 chain)
- ANPEP (alanyl aminopeptidase, membrane)
- FHL1 (four and a half LIM domains 1)
- ZNF22 (zinc finger protein 22)
- GOLT1B (golgi transport 1B)
- HSPA13 (heat shock protein family A (Hsp70) member 13)
- MYBL2 (MYB proto-oncogene like 2)
- CKS1B (CDC28 protein kinase regulatory subunit 1B)
- EXOSC8 (exosome component 8)
- ALDOB (aldolase, fructose-bisphosphate B)
- RACGAP1 (Rac GTPase activating protein 1)
- SMURF2 (SMAD specific E3 ubiquitin protein ligase 2)
- HMGB2 (high mobility group box 2)
- KDM5D (lysine demethylase 5D)
- BRCA1 (BRCA1 DNA repair associated)
- ANP32A (acidic nuclear phosphoprotein 32 family member A)
- RRM2 (ribonucleotide reductase regulatory subunit M2)
- MSMB (microseminoprotein beta)

Gene list: LJP007 A375 24H-dasatinib-0.04
